Set: Pantoprazole-1100 mg/kg in Water-Rat-Liver-1d
Species: Rattus norvegicus
Database: Enrichr library DrugMatrix
Set type: genes differentially expressed in rat or human cells and tissues after a compound
Resource: https://ntp.niehs.nih.gov/drugmatrix/

Up-regulated or higher (305):
Abat, Abcb6, Abcc3, Acaa1b, Acaa2, Acadl, Acadvl, Acat1, Acly, Acsl4, Acsm2, Acy1, Adh1c, Adh4, Adsl, Ahcy, Aifm1, Ak2, Akr1a1, Akr1d1, Akr7a3, Akt2, Alas1, Aldh3a2, Anapc5,
Aox1, Ap2m1, Apoa1, Apoo, As3mt, Atp5f1a, Atp5f1c, Atp5f1d, Atp5mc1, Babam2, Bcap31, Bcas2, Bkgd, Bola3, Btf3, C1qbp, C3, Cavin3, Ccs, Cct2, Cdk1, Ces1c, Cfap20, Cfl1, Chchd6,
Chdh, Chmp5, Clta, Cmbl, Comtd1, Cops6, Coq5, Cox5a, Cpt1a, Cpt2, Cr1l, Crat, Csad, Cxcl1, Cyp1a1, Cyp1a2, Cyp2c6, Cyp7a1, Dcakd, Ddc, Ddit4l, Decr1, Dmgdh, Dnajc9, Dnpep,
Ebpl, Eef1b2, Eef1g, Eef2, Ei24, Eif4ebp1, Eif5, Emc3, Ephx1, Erlin1, Etfb, Exosc5, Fabp2, Fads1, Fads2, Fam162a, Fbxo9, Fbxw5, Fmo3, Ftcd, Fth1, Gars1, Gbe1, Gcgr, Gch1,
Gclc, Gclm, Glrx3, Glyatl2, Gphra, Grhpr, Grpel1, Gsr, Gsta2, Gstm1, Gsta3, Gstp1, Gstt3, Gtf2h5, Hadhb, Haus4, Herpud1, Hmgb1, Hmgn1, Hnrnpm, Hsd17b10, Hsd17b2, HSD3B, Hspa8, Hspe1, Hypk,
Ilk, Immt, Irak1, Khk, L3mbtl2, Lamtor2, Ldha, Ldhal1, Lgals8, LOC120101643, Lrpprc, Lyplal1, Mbl1, Mcrip2, Mdh2, Me1, Memo1, Mfsd2a, Mgmt, Mgst1, Mif, Mlycd, Mpnd, Mrfap1, Mrpl16,
Mrpl17, Mrpl28, Mrpl30, Mrps12, Mrps23, Mrps30, Mrps35, Mrps7, Mtss1, Mvk, Ncln, Ndufb7, Ndufs2, Ndufs6, Ndufs7, Ndufv2, Ninj1, Nipsnap1, Nme2, Nomo1, Nqo1, Nr1h3, Nr1i2, Ntmt1, Nubp1,
Nudt4, Nudt7, Nupr1, Ola1, Os9, Osgin1, P4hb, Pacc1, Paics, Park7, Pbld1, Pcbp1, Pcyt2, Pebp1, Pecr, Pfdn1, Pfkfb1, Pgam1, Pgk1, Pgrmc1, Phb2, Pitrm1, Plin3, Plpp2, Pmpca,
Pmvk, Pnpla2, Pold4, Pop5, Ppcs, Ppp2cb, Prdx1, Psat1, Psmb10, Psmb4, Psmb7, Psmd2, Psmd4, Psme2, Ptgr1, Pts, Rab5if, Rack1, Ran, Rbbp7, Rbis, Reep6, Rexo2, RGD1561181, RGD1563521,
RGD1564906, RGD1565157, Rnf130, Rpl12, Rpl23, Rpl29, Rpl32, Rpl35a, Rpl39, Rpl6, Rps10, Rps11, Rps17, Rps19, Rps20, Rps3a, Rps5, Rps6, Rps7-ps20, Rps8, Rpsa, Samm50, Scp2, Selenbp1, Selenoh,
Serpina3c, Slc22a1, Slc22a18, Slc25a10, Slc25a3, Slc3a2, Slc48a1, Slc66a3, Slc6a13, Sod1, Sod2, Spc24, Sqor, Stap2, Stard10, Stbd1, Stmn1, Suclg1, Sult1a1, Taldo1, Tbca, Tcp1, Tfam, Tfrc, Timm13,
Timm8a1, Tmem14c, Tmem150a, Tmem200c, Tmem205, Tmem97, Tprg1l, Trap1, Tsen34, Tsku, Tubb4b, Txn1, Uba2, Ufsp2, Ugdh, Ugp2, UGT1A6, Ugt2b15, Ugt2b7, Uqcrc2, Uqcrh, Use1, Vdac3, Wdr1, Wdr18,
Yars1, Ybx1, Ywhah, Zc3h15-ps3

Down-regulated or lower (295):
Azgp1, Rcl1, Srd5a1, Lrp1, Mrps5, Ttn, Cyp3a18, Cyp2c22, Dio1, Eif2s3, Bag3, Enpp2, Cyp2f4, Lamtor1, Hao2, Cp, Tpt1, Selenop, Rarres2, Smim14, Abca8a, Pxmp2, Mcee, Cd74, Kynu,
Enpp1, Sult1e1, Nedd4, Cideb, Slc37a4, Carhsp1, Banf1, Inhbe, Itih3, Psma5, Nrep, Mrpl15, Sult2a1, Map2k5, Itm2c, F5, Cd14, Srrm2, Txnip, Tst, Pttg1ip, Serpina10, Ccdc126, Enpep, Nme1,
Sar1b, Fabp1, Stat2, Vkorc1, Dhtkd1, Aadac, Serpina11, Hsd3b7, Slc34a2, Ctdsp1, Nlgn2, Insig2, Rnls, Acsl1, St3gal6, Prodh2, Clpx, Id3, Nr1h4, Lamp2, Acox2, Slco1a1, Ethe1, Cela1, Haao,
Itih4, Gnpnat1, Mrps33, F10, Jtb, Pdia4, Lamp1, Cyp2a2, Pigr, Cyp3a23-3a1, Clp1, Pnp, Swi5, Cyp2c11, Ghdc, Tmem176a, C1qa, Creld2, Npc2, Cxcl12, CES5, Uox, Atp5pb, Sert1, Glul,
Apoc1, Prkd3, Serping1, Ssna1, Retsat, Ca3, Hmga2, Dpyd, Rrp7a, Cdc50a, Ang, Abcb11, Tm4sf4, Echs1, Stt3b, LOC498277, Smad5, Arf5, Ccl6, Serpina3n, Klkb1, Oas1k, Ctsc, Cyp51, Ankrd13c,
Nit2, Psmg1, Znrf1, Rab11a, Psma6, Fmo5, Aif1, Cdo1, Tmed7, RGD1309362, Zfp36l1, Wbp1l, Dlc1, Ppp1r3c, Prph, Wfdc2, Ppa1, Rnase4, Pah, Gda, Plg, Marchf6, Vps51, Fcgrt, Serpini2,
Alb, Gucy1b2, Rheb, Fmo1, Srsf5, Plpp3, Cdc42, Ube2b, Asic3, Isca2, Cyp2e1, Serpina3m, Kmo, Gnmt, Esd, Tram1, Cycs, Dnajb9, Hacl1, Pgap6, Pon1, Rab38, Cyp4f6, C18h18orf32, Ndufb5,
Dgat2, Mpc1, Pdia5, Fetub, HIST1H4B, C4bpa, Tsc22d1, Bri3, Gjb1, Sc5d, Bet1, Tyrobp, Serp1, Adipor2, Icam1, Glod5, Kmt2b, Urah, Avpr1a, Apoe, Dab2ip, Tmed10, Tln2, SULT1C1, Inmt,
Abi1, LOC100910973, Cisd1, Sdhb, Hmgcs1, Serpind1, Slc10a1, Prdx4, Apoa2, Hp, Prodh1, Fcna, Sparc, Abhd14b, Pdia3, Nt5e, Spcs3, RGD1565889, Abhd8, Papss2, Ibsp, Apcs, Gamt, C9, Ctsh,
Lmbrd1, Rbp1, Pnrc1, C4bpb, Tmem50a, Baat, Manf, Araf, Plac8, Ube2g2, Helz2, Adtrp, Slc39a8, Slco2b1, Rpl10a, Hsbp1, Stac3, Bckdhb, Fbp1, Slc27a2, Tat, Spp2, Dnase1l3, Gpha2, Sdc2,
Rnf5, Selenof, Cxxc5, Cd302, Igfbp3, Crem, Pemt, Popdc2, Apoa5, Mst1, Cfi, S100b, Mtch2, Akap4, Fgb, Laptm4b, Fabp7, Chchd3, Vtn, Vps29, C1qc, Sec11a, Cpb2, Hrg, Otc,
Amacr, Dusp2, Tmem256, Sumo3, Alcam, Akr1c14, Fbh1, Slc19a2, G0s2, Ndufb11, Dcxr, Rida, Nnt, Nfe2l2, Abcc6, Bzw1, Cth, Mrps24, Pck1, Vamp4
